6hr imatinib, methanesulfonate salt
Rattus norvegicus, Enrichr library TG GATES 2020

Set type: genes differentially expressed in rat or human cells and tissues after a compound
Resource: https://toxico.nibiohn.go.jp/english/

Genes (81):
- Asns (asparagine synthetase (glutamine-hydrolyzing))
- Bmf (Bcl2 modifying factor)
- Cars1 (cysteinyl-tRNA synthetase 1)
- Ccnb1 (cyclin B1)
- Clec4a2 (C-type lectin domain family 4, member A2)
- Ctps1 (CTP synthase 1)
- Cyp1a1 (cytochrome P450, family 1, subfamily a, polypeptide 1)
- Cyp1a2 (cytochrome P450, family 1, subfamily a, polypeptide 2)
- Cyp26b1 (cytochrome P450, family 26, subfamily b, polypeptide 1)
- Ddx21 (DExD-box helicase 21)
- Dnaaf9 (dynein axonemal assembly factor 9)
- Edc3 (enhancer of mRNA decapping 3)
- Efna5 (ephrin A5)
- Eif1a (eukaryotic translation initiation factor 1A)
- Elapor1 (endosome-lysosome associated apoptosis and autophagy regulator 1)
- Evc (EvC ciliary complex subunit 1)
- Fam111a (FAM111 trypsin like peptidase A)
- Fam149a (family with sequence similarity 149, member A)
- Fmo3 (flavin containing dimethylaniline monoxygenase 3)
- Gja4 (gap junction protein, alpha 4)
- Gpam (glycerol-3-phosphate acyltransferase, mitochondrial)
- Gstp3 (glutathione S-transferase pi 3)
- Gucy1b2 (guanylate cyclase 1 soluble subunit beta 2)
- Hamp (hepcidin antimicrobial peptide)
- Heatr3 (HEAT repeat containing 3)
- Hes6 (hes family bHLH transcription factor 6)
- Ier3 (immediate early response 3)
- Il1r1 (interleukin 1 receptor type 1)
- Isg20 (interferon stimulated exonuclease gene 20)
- Islr (immunoglobulin superfamily containing leucine-rich repeat)
- Jam2 (junctional adhesion molecule 2)
- Knstrn (kinetochore-localized astrin/SPAG5 binding protein)
- Krt10 (keratin 10)
- Krt19 (keratin 19)
- Lancl1 (LanC like glutathione S-transferase 1)
- Cdk1 (cyclin-dependent kinase 1)
- LOC100909928 (uncharacterized LOC100909928)
- LOC100910558 (uncharacterized LOC100910558)
- LOC102546432
- Lrat (lecithin retinol acyltransferase)
- Ltbp1 (latent transforming growth factor beta binding protein 1)
- Lyst (lysosomal trafficking regulator)
- Mcm4 (minichromosome maintenance complex component 4)
- Mcub (mitochondrial calcium uniporter dominant negative subunit beta)
- MUP8
- Nampt (nicotinamide phosphoribosyltransferase)
- Otub2 (OTU deubiquitinase, ubiquitin aldehyde binding 2)
- Paqr7 (progestin and adipoQ receptor family member 7)
- Phgdh (phosphoglycerate dehydrogenase)
- Pip4p2 (phosphatidylinositol-4,5-bisphosphate 4-phosphatase 2)
- Pla2g12a (phospholipase A2, group XIIA)
- Pld1 (phospholipase D1)
- Pno1 (partner of NOB1 homolog)
- Psat1 (phosphoserine aminotransferase 1)
- Psph (phosphoserine phosphatase)
- R3hdm2 (R3H domain containing 2)
- Rapgef4 (Rap guanine nucleotide exchange factor 4)
- Rhbdf1 (rhomboid 5 homolog 1)
- Rnf125 (ring finger protein 125)
- Rrp12 (ribosomal RNA processing 12)
- S100a8 (S100 calcium binding protein A8)
- S100a9 (S100 calcium binding protein A9)
- Slc1a3 (solute carrier family 1 member 3)
- Slc25a48 (solute carrier family 25, member 48)
- Slc7a1 (solute carrier family 7 member 1)
- Smad7 (SMAD family member 7)
- Smarca2 (SWI/SNF related BAF chromatin remodeling complex subunit ATPase 2)
- Sox6 (SRY-box transcription factor 6)
- Stat3 (signal transducer and activator of transcription 3)
- Dst (dystonin)
- Tbc1d9 (TBC1 domain family member 9)
- Tfrc (transferrin receptor)
- Top2a (DNA topoisomerase II alpha)
- Tp53inp1 (tumor protein p53 inducible nuclear protein 1)
- Tppp (tubulin polymerization promoting protein)
- Trib3 (tribbles pseudokinase 3)
- Tsku (tsukushi, small leucine rich proteoglycan)
- Ttpal (alpha tocopherol transfer protein like)
- Tyro3 (TYRO3 protein tyrosine kinase)
- Ube2c (ubiquitin-conjugating enzyme E2C)
- Zfp933 (zinc finger protein 933)
